# CPC016 HEPG2 6H-BRD-K37865504-10.0

Organism: Homo sapiens
Source: Enrichr library LINCS L1000 Chem Pert
Set type: genes differentially expressed after treatment with a drug or compound
Resource: https://clue.io/

Up-regulated or higher (53):
APEH, HSPH1, C2, COPZ2, SLC35F6, ENPP1, CDC14B, SPAG7, IGHM, C11orf71, JPT2, CLDN14, CORO1A, ATP2B1, CCL5, CCL18, CAPG, HSP90B1, CTAGE11P, CHRNA9, DICER1, AP1M2, BHMT2, MAIP1, SMC1A,
SLC5A6, CEP72, KIF5C, CALM1, ZNF329, CAPN9, ZNF586, AAK1, PYGL, DKK3, ITGB2, NAXD, SYNGR3, MELK, AQP1, HTR5A, CACNG5, CRISP1, EHMT1, ANKRD36BP2, GAR1, FAM131B, ENDOU, DSG2, CTBS,
CTBP2, PHGDH, PPARG

Down-regulated or lower (45):
- FAM135A (family with sequence similarity 135 member A)
- RARB (retinoic acid receptor beta)
- PHC1 (polyhomeotic homolog 1)
- TGM1 (transglutaminase 1)
- SNHG20 (small nucleolar RNA host gene 20)
- INHBE (inhibin subunit beta E)
- TP53BP1 (tumor protein p53 binding protein 1)
- AKAP8L (A-kinase anchoring protein 8 like)
- BZW1 (basic leucine zipper and W2 domains 1)
- TIMCC (TIM double twin CX3C motif chaperone)
- ICAM3 (intercellular adhesion molecule 3)
- ST3GAL6 (ST3 beta-galactoside alpha-2,3-sialyltransferase 6)
- DPT (dermatopontin)
- MMP2 (matrix metallopeptidase 2)
- PMPCA (peptidase, mitochondrial processing subunit alpha)
- PNLIPRP2 (pancreatic lipase related protein 2 (gene/pseudogene))
- PMP22 (peripheral myelin protein 22)
- CLOCK (clock circadian regulator)
- TAPBPL (TAP binding protein like)
- NCK1 (NCK adaptor protein 1)
- MBNL1 (muscleblind like splicing regulator 1)
- NR2E3 (nuclear receptor subfamily 2 group E member 3)
- PDE4DIP (phosphodiesterase 4D interacting protein)
- CYP51A1 (cytochrome P450 family 51 subfamily A member 1)
- PRKCI (protein kinase C iota)
- EPS8 (EGFR pathway substrate 8, signaling adaptor)
- WASHC3 (WASH complex subunit 3)
- PVR (PVR cell adhesion molecule)
- CREBBP (CREB binding lysine acetyltransferase)
- IFT81 (intraflagellar transport 81)
- CPNE3 (copine 3)
- CCNC (cyclin C)
- PSMB1 (proteasome 20S subunit beta 1)
- TRIB3 (tribbles pseudokinase 3)
- BLMH (bleomycin hydrolase)
- ANGPT2 (angiopoietin 2)
- NR2F6 (nuclear receptor subfamily 2 group F member 6)
- RALBP1 (ralA binding protein 1)
- CHML (CHM like Rab escort protein)
- ITGB3 (integrin subunit beta 3)
- CMPK1 (cytidine/uridine monophosphate kinase 1)
- DYNC1LI2 (dynein cytoplasmic 1 light intermediate chain 2)
- HUWE1 (HECT, UBA and WWE domain containing E3 ubiquitin protein ligase 1)
- IPO9 (importin 9)
- KIF3B (kinesin family member 3B)
